Perturbed factor: GATA6 (DataSet_01_247)
Organism: Homo sapiens
Source: KnockTF
Method: differential expression after knockdown or knockout of a transcription factor or cofactor; direction is not given

Most changed genes, in the source's order (500):
MIR4324, PGM2L1, ANXA10, CEACAM5, KRT20, NMUR2, CXCR4, IDS, NOX1, DSC2, HSPB1, VGLL1, TPPP3, CTSE, ELF5, CRABP2, SCEL, CEACAM6, HSD17B2, LYST, ERMP1, TP53INP1, MYC, QSOX1, IGFL4,
MDK, TRIM31, REN, NEBL, DKK1, UHMK1, TSPAN8, RAB3IP, SPDEF, ZNF836, KLHL24, KRT80, MECOM, SLFN5, PTDSS1, AHNAK2, TIMP2, COX8A, CADM4, TM4SF4, CDCA7, GATA6, CCDC198, BSG, KLK6,
S100A14, SECISBP2L, ANXA1, ZNF117, ZYG11B, PSAT1, TRNP1, PPL, CA12, TPRG1L, JAG1, TCTN2, HNF1B, CD47, DOCK9, TMEM97, NAT10, ARL6IP5, KITLG, FBXO32, ZNF185, SAMD5, KLK10, MOSMO, PROM2,
MYO1B, POLR3G, MIR604, STAP2, AVIL, UGDH, DCP2, TMEM62, XPO6, VAMP3, SCFD2, MNS1, HMMR, DHODH, TRIM38, REEP3, TYMS, SMURF2, MBIP, QPCT, PRPS1, POU5F1P4, RANBP9, DPAGT1, HPDL,
DBN1, CALU, SOX4, LPCAT3, UBE4A, ANKRD50, PGAP3, NAGK, STYX, TMT1B, TTC39A, TMEM65, NBEAL1, CLIC3, ZNF703, MYBBP1A, JUP, RNF213, MIR1229, SNN, AREG, RGPD3, CRIM1, SPNS2, PM20D2,
ARHGAP11B, FERMT1, MDC1, PLIN3, EDN1, SVIL, FAT1, ERLIN1, RASA1, TFPI, GEMIN5, CAST, HMGCS2, TBP, PRR11, SYT7, TTC3, ZNF827, EXOSC5, MBNL3, CNDP2, TMC4, MAOA, UCA1, PLXND1,
DMXL2, LPCAT4, MRPL4, BYSL, ANKRD22, TRPS1, AXIN2, QPRT, ZNF704, VPS13C, PCNA, NCOA3, VSIG10L, USP6NL, ADAM19, AGMAT, TNIK, MAPK6, PNO1, MIR375, JAGN1, E2F8, ERRFI1, TOP2B, NYNRIN,
SBK1, MFGE8, SAV1, PER3, SRM, IL17RB, SENP7, MIPEP, TRAM2, DTX3L, CGNL1, RAB11FIP2, EPS8L3, FLVCR1, HS2ST1, NLE1, PNPO, SNAR-B1, SPAST, NUDC, ADD3, RYK, TRIM8, EPHB3, KCNQ1OT1,
TSPAN13, IPO4, KSR1, NHS, LGR5, PPIEL, TANK, SEC23A, NFE2L3, GRK6, C20orf96, CDC7, CALCOCO1, ARF1, TEAD3, WFS1, MIR4266, MYO9A, MEST, PBRM1, DDC, ARL13B, PNPLA8, GPCPD1, SAT1,
FAR2, TIMP1, MT2A, MYORG, KRCC1, SNAR-D, SOX9, ANAPC1, PI4K2B, PAQR4, CENPM, YIF1B, TIMM13, CEP70, C9orf152, SP5, SH3GLB1, DENND1B, MOSPD1, ZNF286A, PDXDC1, MAP3K2, BROX, EPS8L1, SPRYD4,
HKDC1, ITPRID2, PDCD4, ARHGAP18, ELOVL6, DIP2C, YPEL2, NOP16, SNX29, IPO9, MIR1976, CPEB4, SCARNA3, PRDX1, PRDX5, CTSZ, PTGES, E2F1, USP34, PCGF3, WDFY3, SRFBP1, LRRN4, APRT, CLSTN1,
HOXB2, APEX2, HOXB9, ENDOD1, MOCOS, LOC729966, EIF2AK4, HOOK3, MLEC, DBP, ZNF436, MIR622, TMEM216, TMEM67, RUVBL1, BNIP3L, LITAF, GNE, ENC1, ACSL4, MTMR3, MCM3, SLC49A4, ZBTB2, CGN,
PRICKLE4, BCL6, ZKSCAN1, SKIL, TSPYL2, AASDHPPT, SACS, SHANK2, RAB11FIP1, NIPAL1, APOH, PHF20L1, PLAGL2, LOC202181, VAT1, ARL4C, ARFGEF2, MEX3A, MACF1, CMTM4, RAD54L, GSDMB, DTL, CPNE7, VPS39,
PFAS, VAC14, CD99L2, KDM5B, NT5DC2, DTWD2, ODC1, TNPO2, MACO1, PLAC8, STAT3, CMTM7, ACSL5, RHOD, DENND3, KIF1C, TMEM87A, STX2, ARHGDIG, ARFGAP3, ACSM3, DNMT3A, UBE3C, SERINC5, FOXA1,
SUOX, SERINC1, EXOSC2, CERK, VTA1, GALNS, YPEL3, GINS2, ELF4, PGP, GRAMD1A, AFAP1-AS1, GPR87, RPAP1, QPCTL, BRI3BP, GABARAP, PRRC1, RAD23A, RDH10, SAR1B, CDT1, SPECC1L, MCM6, GLCE,
TBCEL, MTHFD1L, RBM19, SYCP2, PON2, KLK5, MICOS13, NIP7, GARS1, RC3H2, MIR192, GLS, USP1, VSIG2, TMEM106B, GOLT1B, VIPR1, DTX4, RHOB, LDB1, SETD3, PCBP4, CA2, NDRG1, MIR3175,
SIGMAR1, DYNC2I1, SCARNA9, TAPBP, MMAB, SHH, PNRC1, MT1E, COBLL1, TACSTD2, RAP1GAP, NUMA1, ACY3, UBLCP1, MYO19, ARL17B, DENND5B, EZR, NFIX, MPHOSPH6, USP11, MIR596, FIP1L1, UNG, GPBP1L1,
CD44, USP33, SFXN3, UBASH3B, SOCS4, MC1R, PBX1, MTSS2, FOSL1, PANK3, TMTC2, INSIG2, CDK19, NOLC1, UHRF1, FOXRED2, SALL4, ADORA2B, SPIN1, ONECUT2, WSB2, LRP5, N4BP2, DUSP1, ANKRD12,
AQP3, AGFG2, MRPL49, PRKCSH, RNF141, CLIP1, IMPA2, TRAP1, TMEM131, SP6, C5orf15, MACIR, CMTM3, TCP11L2, MIR4295, ASB13, PIWIL4, PLD2, NCS1, OXR1, DEPDC1B, SLC38A12, IARS1, WDR6, ZNF608,
GOLT1A, HOXA13, TFAP4, RRN3P1, MIR570, USP53, LMBRD1, GRHL3, TMEM63B, SAMD10, FFAR3, ETV6, MIR3189, SIN3B, CAPN9, MTMR11, KANK1, RND3, PCDH1, RALGPS2, AVL9, AMD1, NFS1, ADI1, TSEN2
